Gene list: Volasertib_NCI-H2122
Species: Homo sapiens
Database: Harmonizome dataset Tahoe Therapeutics Tahoe 100M Perturbation Atlas
Description: Volasertib perturbation in NCI-H2122 cell line (Tahoe Therapeutics)
Set type: drug perturbation
Association: gene-drug perturbation associations by differential expression of gene following drug perturbation
Measurement: gene expression by RNA-seq

Increased expression (100):
ITGA2, MYO1E, BACE2, HSP90AA1, IGF1R, GBE1, RSAD2, FN1, POLR2A, NEDD4L, PLCB4, MACF1, PDE4D, ZC3HAV1, B2M, NR3C1, JMJD1C, HDAC9, STC1, GOLGB1, FOXP1, SAMD4A, NFAT5, DSCAM, PPP1R15A,
TPT1, SMYD3, GPBP1, ELOF1, NPM1, EGFR, GALNT2, PLOD2, ERC2, ANKRD17, NKD1, SERPINE2, DOCK4, MYCBP2, HERC4, PTTG1IP, ASAP1, PATJ, SCD, ZNF644, TEAD1, ELL2, MBNL1, ISG15, WNK1,
MBD5, PLAUR, SLC2A3, ENO1, CD55, OSBPL10, YWHAE, BBX, HSPH1, ABL2, CEP350, RPS27A, HOOK2, SYNE2, SNTB1, TANC2, IGFBP3, RAB7A, FNDC3A, ANXA2, TAX1BP1, MYO5B, HSP90AB1, ITFG1, DAAM1,
HS6ST3, SEMA3A, FAT1, ROBO2, AHNAK, GPC6, VGF, SLC35F5, TBC1D5, COG5, SVIL, SIK3, HDAC4, RPL14, LDHA, RUNX1, PARP14, CDCP1, ARID4B, JAK1, CLIP1, BCKDHB, CRIM1, RPL26, PLEKHA5

Decreased expression (100):
- MUC16 (mucin 16, cell surface associated)
- HSP90B1 (heat shock protein 90 beta family member 1)
- GPCPD1 (glycerophosphocholine phosphodiesterase 1)
- ERO1A (endoplasmic reticulum oxidoreductase 1 alpha)
- FNDC3B (fibronectin type III domain containing 3B)
- P4HB (prolyl 4-hydroxylase subunit beta)
- CEACAM5 (CEA cell adhesion molecule 5)
- SEMA4B (semaphorin 4B)
- SLMAP (sarcolemma associated protein)
- KIF13B (kinesin family member 13B)
- POTEF (POTE ankyrin domain family member F)
- BAIAP2L1 (BAR/IMD domain containing adaptor protein 2 like 1)
- PTPRM (protein tyrosine phosphatase receptor type M)
- SEMA3C (semaphorin 3C)
- CEACAM6 (CEA cell adhesion molecule 6)
- CTNNA1 (catenin alpha 1)
- GRB10 (growth factor receptor bound protein 10)
- TMEM165 (transmembrane protein 165)
- AGFG1 (ArfGAP with FG repeats 1)
- CYP1B1 (cytochrome P450 family 1 subfamily B member 1)
- CYP3A5 (cytochrome P450 family 3 subfamily A member 5)
- NDRG1 (N-myc downstream regulated 1)
- DLG1 (discs large MAGUK scaffold protein 1)
- SCEL (sciellin)
- SBF2 (SET binding factor 2)
- FTL (ferritin light chain)
- FOSL2 (FOS like 2, AP-1 transcription factor subunit)
- SPNS2 (SPNS lysolipid transporter 2, sphingosine-1-phosphate)
- NCOR2 (nuclear receptor corepressor 2)
- MBOAT2 (membrane bound glycerophospholipid O-acyltransferase 2)
- GFPT1 (glutamine--fructose-6-phosphate transaminase 1)
- SREBF2 (sterol regulatory element binding transcription factor 2)
- SAMD12 (sterile alpha motif domain containing 12)
- HSPA5 (heat shock protein family A (Hsp70) member 5)
- AP3B1 (adaptor related protein complex 3 subunit beta 1)
- ITCH (itchy E3 ubiquitin protein ligase)
- VEZT (vezatin, adherens junctions transmembrane protein)
- SF3B1 (splicing factor 3b subunit 1)
- IWS1 (interacts with SUPT6H, CTD assembly factor 1)
- CCNL1 (cyclin L1)
- MGAT5 (alpha-1,6-mannosylglycoprotein 6-beta-N-acetylglucosaminyltransferase)
- PAFAH1B1 (platelet activating factor acetylhydrolase 1b regulatory subunit 1)
- PTPN12 (protein tyrosine phosphatase non-receptor type 12)
- AKAP13 (A-kinase anchoring protein 13)
- LMO7 (LIM domain 7)
- UBR3 (ubiquitin protein ligase E3 component n-recognin 3)
- MTUS1 (microtubule associated scaffold protein 1)
- LRRFIP1 (LRR binding FLII interacting protein 1)
- TGFA (transforming growth factor alpha)
- MYOF (myoferlin)
- TPCN1 (two pore segment channel 1)
- ATP13A3 (ATPase 13A3)
- HUWE1 (HECT, UBA and WWE domain containing E3 ubiquitin protein ligase 1)
- ANTXR2 (ANTXR cell adhesion molecule 2)
- RORA (RAR related orphan receptor A)
- TMPRSS4 (transmembrane serine protease 4)
- PREPL (prolyl endopeptidase like)
- ITGB1 (integrin subunit beta 1)
- YWHAZ (tyrosine 3-monooxygenase/tryptophan 5-monooxygenase activation protein zeta)
- PLSCR1 (phospholipid scramblase 1)
- HDAC8 (histone deacetylase 8)
- CAPN2 (calpain 2)
- WASF2 (WASP family member 2)
- HDLBP (high density lipoprotein binding protein)
- GOLGA3 (golgin A3)
- JARID2 (jumonji and AT-rich interaction domain containing 2)
- PGK1 (phosphoglycerate kinase 1)
- ZNF185 (zinc finger protein 185 with LIM domain)
- KDM6A (lysine demethylase 6A)
- SMG6 (SMG6 nonsense mediated mRNA decay factor)
- PPP2R5E (protein phosphatase 2 regulatory subunit B'epsilon)
- CLDN7 (claudin 7)
- APBB2 (amyloid beta precursor protein binding family B member 2)
- MCU (mitochondrial calcium uniporter)
- MED13 (mediator complex subunit 13)
- ESYT2 (extended synaptotagmin 2)
- PMM2 (phosphomannomutase 2)
- CREBBP (CREB binding lysine acetyltransferase)
- CPEB4 (cytoplasmic polyadenylation element binding protein 4)
- EXT1 (exostosin glycosyltransferase 1)
- ATOSA (atos homolog A)
- IL1RN (interleukin 1 receptor antagonist)
- HNRNPD (heterogeneous nuclear ribonucleoprotein D)
- SRP54 (signal recognition particle 54)
- FBXL20 (F-box and leucine rich repeat protein 20)
- USP3 (ubiquitin specific peptidase 3)
- STAT1 (signal transducer and activator of transcription 1)
- CATSPERB (catsper channel auxiliary subunit beta)
- SPAG9 (sperm associated antigen 9)
- TCF7L2 (transcription factor 7 like 2)
- SLC6A14 (solute carrier family 6 member 14)
- SOX4 (SRY-box transcription factor 4)
- DIP2C (DIP2 acetate--CoA ligase C (putative))
- FAM107B (family with sequence similarity 107 member B)
- MLPH (melanophilin)
- SMOC1 (SPARC related modular calcium binding 1)
- SAR1A (secretion associated Ras related GTPase 1A)
- PCNX1 (pecanex 1)
- NALF1 (NALCN channel auxiliary factor 1)
- PDIA4 (protein disulfide isomerase family A member 4)
